# BRD-K65170870

Organism: Homo sapiens
Source: Harmonizome dataset LINCS L1000 CMAP Chemical Perturbation Consensus Signatures
Set type: small molecule perturbation
Association: gene-small molecule associations by differential expression of gene following small molecule perturbation
Measurement: gene expression by L1000 assay

Increased expression (63):
CD8B, MYCN, DYNC2H1, IKBKE, DNAH6, CLXN, ZMYND10, AGBL2, EPS8L1, DNAI2, MAP2K6, DNAI7, C11orf16, NOX3, ZBBX, TFAM, CFAP45, CD1C, CNTN5, SPEF1, NMT1, TUBA4B, MAP4K4, AGTR2, ZNF550,
CD1A, AIPL1, MC1R, IMPDH2, MRE11, GPX5, DNAI4, ZC4H2, XIC, THAP3, RBM17, SPOP, CAST, PSMD4, RNASEL, DIMT1, DZIP3, FOXJ1, GCFC2, SRPK2, EDN2, GSTA3, SLC43A1, SPART, PPIB,
RAB11FIP2, FUT2, NPEPL1, KCNJ14, PCDH7, NPAT, CFAP74, IL7, OCEL1, AAK1, ACAD10, RBM41, TYR

Decreased expression (43):
- HSD17B10 (hydroxysteroid 17-beta dehydrogenase 10)
- APBB2 (amyloid beta precursor protein binding family B member 2)
- RPS4Y1 (ribosomal protein S4 Y-linked 1)
- PTK2 (protein tyrosine kinase 2)
- DNAJA3 (DnaJ heat shock protein family (Hsp40) member A3)
- HTR1B (5-hydroxytryptamine receptor 1B)
- DENND2D (DENN domain containing 2D)
- MAMLD1 (mastermind like domain containing 1)
- PLSCR3 (phospholipid scramblase 3)
- FBXO11 (F-box protein 11)
- DUSP13B (dual specificity phosphatase 13B)
- CA3 (carbonic anhydrase 3)
- MAST2 (microtubule associated serine/threonine kinase 2)
- EPCAM (epithelial cell adhesion molecule)
- DHRS7 (dehydrogenase/reductase 7)
- CASQ1 (calsequestrin 1)
- ARPP19 (cAMP regulated phosphoprotein 19)
- PLIN4 (perilipin 4)
- PPP1R3A (protein phosphatase 1 regulatory subunit 3A)
- NGRN (neugrin, neurite outgrowth associated)
- IDH2 (isocitrate dehydrogenase (NADP(+)) 2)
- TOR1A (torsin family 1 member A)
- GOLGA2 (golgin A2)
- KNTC1 (kinetochore associated 1)
- TBC1D9 (TBC1 domain family member 9)
- SPINT2 (serine peptidase inhibitor, Kunitz type 2)
- ANKLE2 (ankyrin repeat and LEM domain containing 2)
- CDC42 (cell division cycle 42)
- TRDN (triadin)
- RANBP3 (RAN binding protein 3)
- RPL3L (ribosomal protein L3 like)
- ARPC5L (actin related protein 2/3 complex subunit 5 like)
- ATP2A1 (ATPase sarcoplasmic/endoplasmic reticulum Ca2+ transporting 1)
- PDXDC1 (pyridoxal dependent decarboxylase domain containing 1)
- TSPYL5 (TSPY like 5)
- FCGR2A (Fc gamma receptor IIa)
- SPTLC1 (serine palmitoyltransferase long chain base subunit 1)
- RNF34 (ring finger protein 34)
- SSX2IP (SSX family member 2 interacting protein)
- PSG7 (pregnancy specific beta-1-glycoprotein 7)
- GATD3 (glutamine amidotransferase class 1 domain containing 3)
- MARCO (macrophage receptor with collagenous structure)
- GLRA1 (glycine receptor alpha 1)
